# STK24 knockdown 96h HCC515

Organism: Homo sapiens
Source: Enrichr library L1000 Kinase and GPCR Perturbations
Set type: genes differentially expressed after knockdown, knockout, mutation or overexpression of the named gene
Resource: https://clue.io/

Up-regulated or higher (300):
GUCA2B, ZZEF1, EFCAB11, H2AC18, RHEB, ZSWIM8, PLA2R1, ZSCAN12, ZNF345, NSUN7, GCNT4, KLHL27, ZNF234, NPAS3, PROZ, LOC92249, KIAA0087, GABARAPL3, LILRB5, PMCHL1, TROAP, FLT4, SBNO1, SMURF1, NR1H4,
PSMC3IP, MCF2L2, DNM2, ZBTB6, PDC, PIMREG, KCTD7, BLZF1, SH2D3A, H2AX, GRTP1, PDE6C, LOC100507619, CCDC121, CHRNB1, PRR14, NLRX1, SUN1, ANP32CP, MROH9, LUZP2, CDC42EP1, SORCS3, TRMT44, SLC36A1,
MCF2, SUV39H2, KLRA1P, CACNA1E, HTR7, CDKL1, RMND5A, RANBP1, CCNB1, CPLANE1, AUNIP, LYRM9, MPST, KIF15, ARL15, RAVER2, SNHG20, HBP1, ZNF155, KCNN2, FGFR2, CLCC1, USP53, ZNF613, MTRF1L,
PPARA, LTBP4, UPK3B, SLC7A4, NHERF2, LRRC75B, MTCL2, CFLAR, POLR2A, HIF1A, BCAN, CCR10, PPP3CC, LOC100131298, P2RY4, BMP10, SLC9A3, FSCN2, SRC, PKD2L2, KERA, DHX35, EGOT, ZNF37BP, MAGOH2P,
PACC1, BORCS6, TNFSF13, SLC12A1, HACL2, CYSLTR1, ZFP30, CCDC28B, FBXO22, SAP30, RAPSN, RPS28, SLC5A12, DHX29, MAP1LC3B, SLC37A4, GP6, ACBD4, CREBZF, IL4, ZNF518A, ZMIZ2, ZNF639, GTPBP10, ZNF493,
TRPC5, ARHGAP26, RFXAP, ZNF10, MCOLN1, PDE12, LRAT, KCNK13, ABCA7, WT1-AS, LOC100294145, GSTCD, SEMA4G, DGCR5, ANO2, ZNF355P, YJU2B, CDY1, IGHA1, AGBL3, SPSB3, SPI1, CPEB3, HLA-DRB6, HOOK2,
MAGIX, LOC100506469, RALGAPA1, CPSF7, ZNF440, ADNP2, EXOSC1, IFNA6, RBFA, TAP2, DENND6B, ZNF274, ZNF81, PCDHB17P, MED22, H2BC11, DPY19L1P1, SPHK2, ERAP1, ANGEL1, SYCE1L, MCM3AP-AS1, TMEM38B, FDPS, LRRC19,
ZNF254, AMELX, MYLK3, EXT1, AQP2, SLC9A2, HIC1, RPS23, NAGLU, RPL39, CLCN5, RAN, IGLV6-57, RIPPLY3, KLHDC4, ARHGAP24, OPN1SW, GCAT, RENBP, FRMD1, SPACA1, ZNF3, CTC1, NR2F6, ZNF674,
ANKH, BOLA1, ANKRD6, NUP160, GNRH1, PPY2P, FMNL1, ZNF506, FGF22, CALCR, HOXD9, PIWIL1, SUZ12P1, HSD17B3, GLRA1, CEP162, RPS6, ZBTB39, IL2, IL3, GLRA3, DNAJC28, SIRT4, LOC100130331, TSPAN2,
SMAD4, EAPP, UBE2D4, DOK2, UPF1, AAK1, RBM48, CNNM2, ADCY10, HAUS5, LGALS9, FAM182B, CYLC1, RNF32, KLRC4, PRKAA2, NOP14-AS1, DRD3, MAMLD1, B3GALT4, LOC100287483, TRAF6, SPO11, FAM13C, PHC3,
RPL21, AKIRIN2-AS1, FHL5, ETAA1, TRMT5, GNGT1, TRGV5, MYO5A, GREB1, PRICKLE3, OCEL1, MAP2K5, SLC2A4, MYBBP1A, MTM1, FLJ21369, CYP2A7P1, KLF15, ZNF362, CCL16, ZPR1P1, CEP152, MRPS18C, APAF1, MBTD1,
MACROH2A1, RGS12, PATJ, PPFIA3, LOC202181, RAB9BP1, ZNF675, MAFB, MGAT1, MST1L, SMNDC1, PURG, SPATA31C2, PHLPP2, MTNR1A, GCM1, PILRA, ADARB1, CCDC144A, BCAP29, ZNF471, GID8, LOC51145, ADAMTSL4, RECQL4

Down-regulated or lower (300):
GRIK5, CLEC16A, SPTLC2, TEX28, PATZ1, MIP, IKZF2, TEX13B, CACNG5, H2AP, CDC27, SLC6A2, MYBPC3, NEUROD4, KCNJ9, LOC441601, PRAMEF12, NPTX2, OSBPL7, PVT1, LIMK1, TCP10L, LOC100131825, RGS6, MYCNOS,
KRT76, CDX4, SLC66A3, ADAMTS8, NPY2R, RPS13, ANKRD26, PLEKHH3, CHRNE, PPP2R5E, MYL7, VIM, DRD2, GPATCH8, CFAP74, RAB30, TXNDC9, CXCR5, TAS2R13, KIFBP, GAPDH, ZNF35, KRT37, CNGB3, B3GNT4,
KRTAP1-3, SLC6A6, MPP2, RLBP1, AFF2, MMP24, CHRNA6, MAGEC2, SDHB, BAIAP2L2, ZNF771, CACNA1I, GJA1, POU3F1, ZBTB7B, PSMD13, HRH3, PTPN11, CNTNAP3B, BRAF, RPL3L, LGALS13, TACR1, WNT2B, KIAA0319,
FLJ42627, CLASP2, H3C6, GJA9, GFRA3, URB1, KCNK7, UBA3, ANK1, CD22, TNR, TFDP3, BORCS8, MEPE, SEMA7A, CACNB1, GPR37L1, PTPN9, CRACDL, SLC39A9, TUBGCP4, PAX4, MYO7B, TUBA8, GRIA4,
ASAP3, MRPS18A, HTR7P1, UNC93A, ULK4, RUNX1, CCDC82, COPS8, OCM2, OSBPL10, ECE1, HACD3, GPR173, PRSS53, PRX, USP12, SCN2B, DRICH1, HOXB8, TRIM3, KCNJ14, INSRR, DAB1, C3orf36, NPAS2,
KIF3C, RAX, RUNX2, FGF23, SLC24A1, ZSCAN32, DLGAP1, SH3TC2, FOXP3, POFUT2, LOC79999, CEACAM3, SRPX2, FOXA2, DOK3, GUCY1B2, KCNC3, ARIH1, TUB, LCMT2, SYT2, DMAC2L, OR5I1, MTNR1B, ST8SIA4,
RFX1, RXRB, ADRB3, ADRA2B, SEC61A2, ZNF510, RRH, BAHD1, SEC14L2, TIMM10B, LMAN2L, GPR39, SGCG, AMELY, CC2D1A, BMP8B, OR7C1, RBM19, NEU2, DNAH2, SCRN3, MTO1, RCVRN, PAX3, PPP2R5A,
RAD54L2, LYL1, AQP4, SPAM1, SOX14, C13ORF41, GSN-AS1, FOXE3, TRPC7, SMG6, LINC03124, HDAC2, NECAB3, PHLDB1, CPVL, KRTAP5-9, TCL6, CADM3, CCKAR, TRHR, LOC730227, SPIN2A, KSR1, GLRX3, TES,
WDR4, CYP19A1, MGAT5, FOXN1, RPL27, ZNF550, HCG4B, MAP1LC3C, FAM224A, SLC5A7, BCKDHB, FETUB, ASIC2, P2RY2, PLLP, ACHE, ATG4A, ICOSLG, FBXW10B, PCDHB1, ABCG4, MAPRE3, TNKS, GPR31, FNDC4,
CCIN, GABRG3, ACTR3, FOXC2, PLEKHM1, SHBG, PPP2R2D, SCNN1G, PEX3, TP53BP1, TAS2R16, MDFI, FLJ20712, RARB, DHRS12, GDF11, CNTN2, DNAJC16, CRYBB3, CRHR1, SHB, RPL10, CRYGA, SLC6A9, IVD,
SDK2, PLCH2, CABP5, SLC12A4, CAMK2B, LOC100288594, RPL37, ZIC4, COQ3, TBX4, KRTAP2-4, WNT8B, SNRNP35, TMPRSS5, LOC100131532, PCSK7, NEU3, OR2H2, SPDEF, RAB3GAP2, DLC1, HOXA2, ZNF335, LINC00474, TUBGCP2,
FGF16, KRT84, MARK2, PPP2R5D, TAS2R4, DPF3, VPS53, DGKQ, NAA11, DNAAF8, RBMS2, GPR45, DIAPH2-AS1, NDUFAF5, TBC1D29P, ABRAXAS2, MPIG6B, ABCF2, DUS2, CSF2, UBE3A, IFNA2, DEPDC5, KPLCE, HTR1B
